Organism: Homo sapiens
Source: Enrichr library LINCS L1000 Chem Pert
Set type: genes differentially expressed after treatment with a drug or compound
Resource: https://clue.io/

Up-regulated or higher (80):
- ADCYAP1 (adenylate cyclase activating polypeptide 1)
- ADH5 (alcohol dehydrogenase 5 (class III), chi polypeptide)
- ADSL (adenylosuccinate lyase)
- ALMS1 (ALMS1 centrosome and basal body associated protein)
- AMOT (angiomotin)
- AP3S2 (adaptor related protein complex 3 subunit sigma 2)
- APMAP (adipocyte plasma membrane associated protein)
- APOA1 (apolipoprotein A1)
- ASCC3 (activating signal cointegrator 1 complex subunit 3)
- ASRGL1 (asparaginase and isoaspartyl peptidase 1)
- ATP2B1 (ATPase plasma membrane Ca2+ transporting 1)
- ATP2C1 (ATPase secretory pathway Ca2+ transporting 1)
- ATRX (ATRX chromatin remodeler)
- C1orf116 (chromosome 1 open reading frame 116)
- C2CD5 (C2 calcium dependent domain containing 5)
- C5 (complement C5)
- CARMIL1 (capping protein regulator and myosin 1 linker 1)
- CBLL1 (Cbl proto-oncogene like 1)
- CCHCR1 (coiled-coil alpha-helical rod protein 1)
- CCL25 (C-C motif chemokine ligand 25)
- CDC14B (cell division cycle 14B)
- CDH3 (cadherin 3)
- CEP83 (centrosomal protein 83)
- COL8A2 (collagen type VIII alpha 2 chain)
- CPA2 (carboxypeptidase A2)
- CYP4A11 (cytochrome P450 family 4 subfamily A member 11)
- DCAF10 (DDB1 and CUL4 associated factor 10)
- DHRS12 (dehydrogenase/reductase 12)
- DLGAP1 (DLG associated protein 1)
- DMP1 (dentin matrix acidic phosphoprotein 1)
- DNMT3L (DNA methyltransferase 3 like)
- DRD2 (dopamine receptor D2)
- DTL (denticleless E3 ubiquitin protein ligase adapter)
- DYNC2LI1 (dynein cytoplasmic 2 light intermediate chain 1)
- E2F2 (E2F transcription factor 2)
- EIF4EBP1 (eukaryotic translation initiation factor 4E binding protein 1)
- ELK1 (ETS transcription factor ELK1)
- ELK4 (ETS transcription factor ELK4)
- ENPP1 (ectonucleotide pyrophosphatase/phosphodiesterase 1)
- ERG (ETS transcription factor ERG)
- FBLN1 (fibulin 1)
- FBXL12 (F-box and leucine rich repeat protein 12)
- FCER1G (Fc epsilon receptor Ig)
- FLNA (filamin A)
- FLT1 (fms related receptor tyrosine kinase 1)
- FPGS (folylpolyglutamate synthase)
- GADD45A (growth arrest and DNA damage inducible alpha)
- GGA3 (golgi associated, gamma adaptin ear containing, ARF binding protein 3)
- GRM5 (glutamate metabotropic receptor 5)
- GYS1 (glycogen synthase 1)
- HEMK1 (HemK methyltransferase 1, mitochondrial release factors N(5)-glutamine)
- HLA-DRA (major histocompatibility complex, class II, DR alpha)
- HSD17B11 (hydroxysteroid 17-beta dehydrogenase 11)
- HTR5A (5-hydroxytryptamine receptor 5A)
- IGFBP1 (insulin like growth factor binding protein 1)
- IL13RA1 (interleukin 13 receptor subunit alpha 1)
- ITFG2 (integrin alpha FG-GAP repeat containing 2)
- KDM4B (lysine demethylase 4B)
- MNAT1 (MNAT1 component of CDK activating kinase)
- NALF2 (NALCN channel auxiliary factor 2)
- NCOA3 (nuclear receptor coactivator 3)
- NOS3 (nitric oxide synthase 3)
- NPRL2 (NPR2 like, GATOR1 complex subunit)
- NQO2 (N-ribosyldihydronicotinamide:quinone dehydrogenase 2)
- NUP93 (nucleoporin 93)
- PHKB (phosphorylase kinase regulatory subunit beta)
- PLXDC1 (plexin domain containing 1)
- POLD4 (DNA polymerase delta 4, accessory subunit)
- PTK2B (protein tyrosine kinase 2 beta)
- RBM15B (RNA binding motif protein 15B)
- RFX1 (regulatory factor X1)
- RNASEH2A (ribonuclease H2 subunit A)
- SNCA (synuclein alpha)
- TAOK2 (TAO kinase 2)
- TMEM230 (transmembrane protein 230)
- TRIM13 (tripartite motif containing 13)
- TSPAN6 (tetraspanin 6)
- UBQLN2 (ubiquilin 2)
- VEGFA (vascular endothelial growth factor A)
- ZSCAN5A (zinc finger and SCAN domain containing 5A)

Down-regulated or lower (60):
ABHD2, ACAA2, ACKR2, ADAM17, AHCYL2, AHNAK, AKAP9, ALG6, ANAPC5, ANXA10, ANXA11, ARHGAP25, ATP8B2, ATXN2L, AURKA, BAD, BPIFA1, BRD3OS, CADM4, CALD1, CCKBR, CCL5, CD55, CEP85, CHL1,
CLN8, COPZ1, COX5A, DBP, DCAF6, DRAM1, EMC8, EPB41L1, FGA, FTSJ1, GPR135, GPRASP3, HLA-DMA, IDH3G, ITGB4, KLHL27, KRT19P2, LAMB4, LINC01565, MAP2K4, MAPK13, MELK, MPP3, PAGR1, PPP6R1,
PRKCI, PSMD10, RUVBL1, SFRP1, SYNGR3, SYNRG, TOX4, ZNF10, ZNF83, ZNF862

Set: CPC006 OV7 6H-BRD-K43620258-80.0
